Organism: Homo sapiens
Source: Harmonizome dataset Tahoe Therapeutics Tahoe 100M Perturbation Atlas
Set type: drug perturbation
Association: gene-drug perturbation associations by differential expression of gene following drug perturbation
Measurement: gene expression by RNA-seq

Increased expression (100):
- MYH9 (myosin heavy chain 9)
- SOD2 (superoxide dismutase 2)
- IGFN1 (immunoglobulin like and fibronectin type III domain containing 1)
- IFIT3 (interferon induced protein with tetratricopeptide repeats 3)
- IFIT2 (interferon induced protein with tetratricopeptide repeats 2)
- SFTPA2 (surfactant protein A2)
- FN1 (fibronectin 1)
- HSP90AB1 (heat shock protein 90 alpha family class B member 1)
- SPARC (secreted protein acidic and cysteine rich)
- APP (amyloid beta precursor protein)
- STAT1 (signal transducer and activator of transcription 1)
- AHNAK (AHNAK nucleoprotein)
- CANX (calnexin)
- SDC4 (syndecan 4)
- MLPH (melanophilin)
- ITGB1 (integrin subunit beta 1)
- NAMPT (nicotinamide phosphoribosyltransferase)
- HLA-B (major histocompatibility complex, class I, B)
- MCL1 (MCL1 apoptosis regulator, BCL2 family member)
- FAM20C (FAM20C golgi associated secretory pathway kinase)
- MACF1 (microtubule actin crosslinking factor 1)
- MAGI2 (membrane associated guanylate kinase, WW and PDZ domain containing 2)
- HNRNPA2B1 (heterogeneous nuclear ribonucleoprotein A2/B1)
- ASPH (aspartate beta-hydroxylase)
- HDAC9 (histone deacetylase 9)
- ZBTB38 (zinc finger and BTB domain containing 38)
- TMSB4X (thymosin beta 4 X-linked)
- ITGA2 (integrin subunit alpha 2)
- ARRDC3 (arrestin domain containing 3)
- LRBA (LPS responsive beige-like anchor protein)
- SLC38A1 (solute carrier family 38 member 1)
- RIGI (RNA sensor RIG-I)
- DDX60L (DExD/H-box 60 like)
- APLP2 (amyloid beta precursor like protein 2)
- SERPINE1 (serpin family E member 1)
- MX1 (MX dynamin like GTPase 1)
- ERRFI1 (ERBB receptor feedback inhibitor 1)
- STC2 (stanniocalcin 2)
- DSCAM (DS cell adhesion molecule)
- PARP14 (poly(ADP-ribose) polymerase family member 14)
- VCL (vinculin)
- MSN (moesin)
- IFIT1 (interferon induced protein with tetratricopeptide repeats 1)
- HSPD1 (heat shock protein family D (Hsp60) member 1)
- HSPA5 (heat shock protein family A (Hsp70) member 5)
- SAMD9 (sterile alpha motif domain containing 9)
- NCOA7 (nuclear receptor coactivator 7)
- PHF3 (PHD finger protein 3)
- TPM4 (tropomyosin 4)
- ITGA3 (integrin subunit alpha 3)
- IPO7 (importin 7)
- FMN1 (formin 1)
- VEGFA (vascular endothelial growth factor A)
- PPP1R15A (protein phosphatase 1 regulatory subunit 15A)
- AGAP1 (ArfGAP with GTPase domain, ankyrin repeat and PH domain 1)
- FBXO32 (F-box protein 32)
- SP100 (SP100 nuclear body protein)
- IFIH1 (interferon induced with helicase C domain 1)
- YWHAE (tyrosine 3-monooxygenase/tryptophan 5-monooxygenase activation protein epsilon)
- PABPC1 (poly(A) binding protein cytoplasmic 1)
- EZR (ezrin)
- ANKS1B (ankyrin repeat and sterile alpha motif domain containing 1B)
- RABGEF1 (RAB guanine nucleotide exchange factor 1)
- SERINC1 (serine incorporator 1)
- RRBP1 (ribosome binding protein 1)
- PDE4D (phosphodiesterase 4D)
- ENO1 (enolase 1)
- HLA-C (major histocompatibility complex, class I, C)
- SQSTM1 (sequestosome 1)
- ZBTB20 (zinc finger and BTB domain containing 20)
- SIPA1L1 (signal induced proliferation associated 1 like 1)
- ZFAND3 (zinc finger AN1-type containing 3)
- DHRS3 (dehydrogenase/reductase 3)
- HSP90AA1 (heat shock protein 90 alpha family class A member 1)
- LOXL2 (lysyl oxidase like 2)
- CALU (calumenin)
- B2M (beta-2-microglobulin)
- NPM1 (nucleophosmin 1)
- RPS18 (ribosomal protein S18)
- PTPN12 (protein tyrosine phosphatase non-receptor type 12)
- TNRC6B (trinucleotide repeat containing adaptor 6B)
- COL5A1 (collagen type V alpha 1 chain)
- SET (SET nuclear proto-oncogene)
- SMAD3 (SMAD family member 3)
- NDRG1 (N-myc downstream regulated 1)
- CLIC4 (CLIC family member 4)
- MT2A (metallothionein 2A)
- PLEC (plectin)
- CTNNB1 (catenin beta 1)
- NFE2L1 (NFE2 like bZIP transcription factor 1)
- HLA-A (major histocompatibility complex, class I, A)
- DDX5 (DEAD-box helicase 5)
- OGA (O-GlcNAcase)
- MYL6 (myosin light chain 6)
- NT5E (5'-nucleotidase ecto)
- LNPEP (leucyl and cystinyl aminopeptidase)
- BCKDHB (branched chain keto acid dehydrogenase E1 subunit beta)
- HNRNPH1 (heterogeneous nuclear ribonucleoprotein H1)
- CSNK1A1 (casein kinase 1 alpha 1)
- ICAM1 (intercellular adhesion molecule 1)

Decreased expression (100):
VIM, GAPDH, PDE10A, CADM1, IQCJ-SCHIP1, FTH1, MARCKS, UBE2E2, IGFBP3, PLIN2, TENT5A, ATP13A3, UBA6, KCNMA1, ADM, GLIS3, TSC22D2, NHS, UGCG, HELZ, HSP90B1, SPAG9, HILPDA, LRRC7, GOLGA4,
SDK1, TANC2, IER3, TGFBI, RBM39, TRIO, QKI, PRR16, NT5C2, TMSB10, BNIP3, RAI14, SNX9, ELL2, ANKRD28, FRMPD4, TENM2, ROBO1, ADNP, ARFGAP3, HIF1A, OPTN, AFF4, KMT2C, FRMD4A,
MMP12, WAC, WSB1, RPS25, GPC6, ASTN2, RPS8, PFKFB4, NGLY1, TRPC4AP, MAP4, GNB1, IL1RAPL1, RPS12, RPS6, NAV1, BRWD3, NRN1, P4HA2, ARID4B, ZMYND8, MAP4K5, FNDC3B, RNF145, SPOCK1,
ATRX, PAG1, CNOT2, ATXN10, LRCH3, BBX, SRP54, ARFGEF3, PLOD2, CLTC, EXOC6B, ZHX2, PPP2R5E, MAP1B, C3, MTDH, RPL19, SEPTIN7, FHIP1A, KHDRBS1, SEC24A, CFDP1, TMEM132D, ENO2, ASXL1

Set: Bestatin (hydrochloride)_SNU-423
Bestatin (hydrochloride) perturbation in SNU-423 cell line (Tahoe Therapeutics)
